Organism: Homo sapiens
Source: Enrichr library LINCS L1000 Chem Pert
Set type: genes differentially expressed after treatment with a drug or compound
Resource: https://clue.io/

Up-regulated or higher (65):
SFTPB, TOX3, SEL1L3, VAT1, DDX3Y, PSMB8, SCNN1A, LXN, SFTPA2, IFIT1, LGALS3BP, KDM5D, RPS4Y1, SLCO4A1, EEF1A2, DGLUCY, MVP, HES1, EIF1AY, PLEKHM1, PLIN2, ANXA4, TPP1, WIPI1, VIM,
BEX1, IFI27, ALDOC, SPATA20, BEX4, DDR1, IFITM1, HSPA1A, TRIM22, FBP1, HSPB8, SP110, HLA-E, RSAD2, RIGI, FDFT1, MACF1, CCNG1, ISG15, CXCL14, GLS, CYP3A5, CAPG, PLAAT3, CTSL,
JADE2, RAP1GAP, RPS27L, GLRX, VWA5A, ATP2A3, IFI6, DDB2, DAPK1, TP53, SPINK1, QPRT, CEMIP2, MX2, RCAN2

Down-regulated or lower (44):
KRT4, PRC1, ESR1, GREB1, LRIG1, UBE2C, EGFR, CCNA2, PTN, CAV1, UBE2S, NEK2, GPRC5A, GZMA, XIST, EMP1, ENDOD1, PRMT1, DSG3, EVL, KIF20A, SPARCL1, TCL1A, GRIA2, CDC25A,
IRS2, COCH, IGF1, KRT17, LEF1, PDGFC, TSPAN4, EMILIN1, GABRP, COL5A2, PPP2R3C, MYLK, P3H2, CD320, COL3A1, PRKAR2B, MALL, CCNF, AREG

Gene set: LJP006 HT29 24H-WZ-4-145-3.33
